Organism: Homo sapiens
Source: Enrichr library LINCS L1000 Chem Pert
Set type: genes differentially expressed after treatment with a drug or compound
Resource: https://clue.io/

Up-regulated or higher (107):
- TIMM44 (translocase of inner mitochondrial membrane 44)
- KAT8 (lysine acetyltransferase 8)
- FKBP1A (FKBP prolyl isomerase 1A)
- PNMA2 (PNMA family member 2)
- ATP6V0E1 (ATPase H+ transporting V0 subunit e1)
- OPRM1 (opioid receptor mu 1)
- LHCGR (luteinizing hormone/choriogonadotropin receptor)
- DIPK2B (divergent protein kinase domain 2B)
- LOC100508797
- ZNF329 (zinc finger protein 329)
- LDB3 (LIM domain binding 3)
- IPO7 (importin 7)
- IFNA10 (interferon alpha 10)
- HUS1 (HUS1 checkpoint clamp component)
- HUNK (hormonally up-regulated Neu-associated kinase)
- ABCA1 (ATP binding cassette subfamily A member 1)
- NSUN6 (NOP2/Sun RNA methyltransferase 6)
- GPRASP3 (G protein-coupled receptor associated sorting protein family member 3)
- LPCAT4 (lysophosphatidylcholine acyltransferase 4)
- CDK10 (cyclin dependent kinase 10)
- KCNMA1 (potassium calcium-activated channel subfamily M alpha 1)
- EFR3A (EFR3 homolog A)
- GLRX (glutaredoxin)
- OR1D2 (olfactory receptor family 1 subfamily D member 2)
- DLD (dihydrolipoamide dehydrogenase)
- PRL (prolactin)
- HNRNPH2 (heterogeneous nuclear ribonucleoprotein H2)
- TCF12 (transcription factor 12)
- NPAS2 (neuronal PAS domain protein 2)
- ANAPC5 (anaphase promoting complex subunit 5)
- LPAL2 (lipoprotein(a) like 2 (pseudogene))
- TNFAIP8 (TNF alpha induced protein 8)
- MYO1F (myosin IF)
- KIF22 (kinesin family member 22)
- NBR1 (NBR1 autophagy cargo receptor)
- SCYL3 (SCY1 like pseudokinase 3)
- PRKCI (protein kinase C iota)
- FLAD1 (flavin adenine dinucleotide synthetase 1)
- HNRNPA3 (heterogeneous nuclear ribonucleoprotein A3)
- PMEPA1 (prostate transmembrane protein, androgen induced 1)
- MAPKBP1 (mitogen-activated protein kinase binding protein 1)
- DCAF11 (DDB1 and CUL4 associated factor 11)
- APOA1 (apolipoprotein A1)
- SNRPD3 (small nuclear ribonucleoprotein D3 polypeptide)
- ITGB6 (integrin subunit beta 6)
- PRUNE1 (prune exopolyphosphatase 1)
- ATP6V0A2 (ATPase H+ transporting V0 subunit a2)
- DICER1 (dicer 1, ribonuclease III)
- DYNC1LI2 (dynein cytoplasmic 1 light intermediate chain 2)
- ARHGAP19 (Rho GTPase activating protein 19)
- DNASE1L2 (deoxyribonuclease 1 like 2)
- CRAT (carnitine O-acetyltransferase)
- NCR3 (natural cytotoxicity triggering receptor 3)
- WSB1 (WD repeat and SOCS box containing 1)
- TAF6 (TATA-box binding protein associated factor 6)
- BLTP1 (bridge-like lipid transfer protein family member 1)
- DEPTOR (DEP domain containing MTOR interacting protein)
- CBLB (Cbl proto-oncogene B)
- REEP4 (receptor accessory protein 4)
- ZKSCAN4 (zinc finger with KRAB and SCAN domains 4)
- PTGDR (prostaglandin D2 receptor)
- ECEL1 (endothelin converting enzyme like 1)
- EVI5 (ecotropic viral integration site 5)
- OLFML2B (olfactomedin like 2B)
- ALOX5AP (arachidonate 5-lipoxygenase activating protein)
- TMEM267 (transmembrane protein 267)
- ITCH (itchy E3 ubiquitin protein ligase)
- PTMA (prothymosin alpha)
- MTMR7 (myotubularin related protein 7)
- CDO1 (cysteine dioxygenase type 1)
- EXT1 (exostosin glycosyltransferase 1)
- CALU (calumenin)
- HSPG2 (heparan sulfate proteoglycan 2)
- CEP104 (centrosomal protein 104)
- RBM42 (RNA binding motif protein 42)
- ITGA2B (integrin subunit alpha 2b)
- NR4A2 (nuclear receptor subfamily 4 group A member 2)
- L1CAM (L1 cell adhesion molecule)
- PLEKHH3 (pleckstrin homology, MyTH4 and FERM domain containing H3)
- JUN (Jun proto-oncogene, AP-1 transcription factor subunit)
- TM4SF1 (transmembrane 4 L six family member 1)
- CYP1A2 (cytochrome P450 family 1 subfamily A member 2)
- SEC63 (SEC63 protein translocation regulator)
- MEIS3P1 (Meis homeobox 3 pseudogene 1)
- WWC2 (WW and C2 domain containing 2)
- MT1G (metallothionein 1G)
- NTRK1 (neurotrophic receptor tyrosine kinase 1)
- ASB4 (ankyrin repeat and SOCS box containing 4)
- CTRB2 (chymotrypsinogen B2)
- KCNJ12 (potassium inwardly rectifying channel subfamily J member 12)
- KRT5 (keratin 5)
- NOX4 (NADPH oxidase 4)
- UBAP2L (ubiquitin associated protein 2 like)
- CCNC (cyclin C)
- LTBR (lymphotoxin beta receptor)
- COX7C (cytochrome c oxidase subunit 7C)
- ITGB5 (integrin subunit beta 5)
- BAHCC1 (BAH domain and coiled-coil containing 1)
- OGT (O-linked N-acetylglucosamine (GlcNAc) transferase)
- QKI (QKI, KH domain containing RNA binding)
- NRP1 (neuropilin 1)
- LIMK2 (LIM domain kinase 2)
- PTPRO (protein tyrosine phosphatase receptor type O)
- ADCY9 (adenylate cyclase 9)
- LILRA6 (leukocyte immunoglobulin like receptor A6)
- MAP2K2 (mitogen-activated protein kinase kinase 2)
- UCP3 (uncoupling protein 3)

Down-regulated or lower (156):
ABCA6, ABCD2, ABCF1, ACO1, ACRV1, ADAMTS2, ADCY2, ADH5, ADH7, AIRIM, ALDH1L1, ALDH4A1, ALDH7A1, AMACR, AMDHD2, ANXA11, ARID5B, ASAP3, ASGR1, ASIC3, ASMT, ATP6V1C1, ATXN7L1, AURKA, BABAM2,
BAIAP2, BCAT2, BCR, BHLHE40, BNIP3L, BTC, C2CD2L, C3, CA4, CACNG4, CACNG5, CALM1, CALML5, CAPRIN1, CARMIL1, CASP3, CCN2, CCR9, CCT8, CD59, CDKN1B, CEBPE, CENPC, CEP83, CEP85,
CFAP410, CHIC2, CHMP6, CIB2, CLCN7, CLXN, CNOT4, CNR1, COBL, COG2, COL11A2, COL14A1, COL19A1, COL4A3, COL6A1, COL8A2, COMMD8, COPS2, CPSF1, CREB1, CROCC, CSH1, CSTF1, DDIT4, DDX19A,
DEPDC5, DHRS2, DIAPH2-AS1, DKC1, DLG1, DLG3, DNAJA3, DVL3, EEF1E1, EML3, EPHB3, ETFA, ETV7, FAM149B1, FBXL6, FBXO11, FLOT1, GAS2L1, GDPD5, GLI2, GRB10, GRM1, GYS1, HAGH, HCG4,
HDAC6, HFE, HHLA1, HIKESHI, HLA-DOA, HOOK1, HS6ST1, HSD17B11, ICAM1, IKBKB, IKBKE, ILRUN, ITPR1, JADE2, KAT6A, KIF5C, KLHL21, LAMP5, LINC00652, MAP2K5, METRN, MNAT1, MUC1, NOP14-AS1, NOSIP,
NR2F6, NUP62, PAX8, PHGDH, PLEKHS1, PLSCR1, PPAT, PSMD2, PSME2, PTK2B, PTPRK, RFC2, RHOV, SCP2, SGCB, SHB, SMIM8, SMNDC1, SORBS3, STAT3, TBP, TCEA2, TCERG1, TIMP2, TUBB6,
ZMYM2, ZNF586, ZNF783, ZNF79, ZNHIT2, ZNHIT6

Gene set: CPC018 SKB 24H-doxorubicin-10.0
